MERTK knockdown 96h MCF7
Homo sapiens, Enrichr library L1000 Kinase and GPCR Perturbations

Set type: genes differentially expressed after knockdown, knockout, mutation or overexpression of the named gene
Resource: https://clue.io/

Up-regulated or higher (300):
AAGAB, ABI2, ACOX3, ADAM22, ADCY2, ADCY9, ADRA2C, ADRB1, ADRB3, AKR1C1, ANGEL2, ANKRD40CL, ANKS1A, ANXA2P2, ANXA2P3, APOC2, APOL2, APP, ARFGAP3, ARHGEF17, ASB8, ASTE1, ATG16L1, ATXN7L1, AVPR2,
BEGAIN, BIRC7, BLK, BMP6, BNIP3, BNIP3L, BRAF, BRINP2, BYSL, BZW2, CACNA2D3, CACNG4, CALML4, CASC3, CAST, CBX6, CCDC177, CCDC30, CCPG1, CCT8, CD244, CD68, CD70, CD80, CDC14A,
CDH22, CDH7, CDK7, CFAP45, CFAP46, CIAPIN1, CIDEA, CIDEB, CLEC7A, CLOCK, CLPX, CNKSR2, CNOT1, CNR1, CNTFR, COL6A3, COX7A2, CRTC3, CSN1S1, CST8, CTRB2, CTSD, CYRIB, DACH1, DCAF4,
DHX29, DHX32, DNAH3, DNAI4, DNPH1, DRC11, DRC3, DRC4, DTX3, DUSP21, DYRK1B, EFCC1, EFHC1, EGF, EPB41L4A, EPCIP, EPS15L1, ERCC5, ESR2, ESRRG, FAM106A, FAM86B1, FARS2, FBXW10B, FCGR2C,
FFAR2, FH, FKBP14, FOLH1, FRAS1, FSTL4, GFOD3P, GLRX3, GNA14, GORASP2, GOSR2, GPM6A, GTPBP1, HIGD1B, HLA-F-AS1, HMGA1, HOXC13, HOXD10, HR44, HRH1, HSPA12A, HTR1A, HTR1E, IFNA21, IFT122,
IGHM, IKBKE, INTS3, IQSEC1, ITGB1BP1, KANSL3, KCNQ3, KLHDC3, KLHL22, KLHL3, KRT13, KRT8P12, KRTAP5-9, KTN1, LAP3, LAT2, LENEP, LIAS, LIG4, LMAN2, LOC100506469, LOC100507619, LRRC37A3, LSM7, LZTR1,
MAGEB2, MAPK4, MAT1A, MBTPS1, MC3R, MCAM, MED20, METTL9, MOGAT2, MRAS, MRPS15, MTNAP1, MYC, MYEF2, MYO16, MYO1A, MYO7A, NCBP2, NCKAP1L, NCR2, NOC4L, NOL9, NPC1, NPHP4, NPY5R,
NR5A2, NSUN7, NTN1, NUCB2, ODC1, OLA1, OR11A1, OR12D3, OR2C1, ORC5, P2RX6, PARP1, PARP3, PCDHGA8, PDHX, PER1, PEX11A, PHYHIP, PI4KA, PKIG, PLA2G7, PODNL1, POM121L2, PPAN, PPIA,
PPM1B, PPP1R14D, PPP1R1A, PPP6C, PRKAG1, PRKG2, PROS1, PSMC3IP, PTCD2, RAB11FIP3, RAB13, RAB14, RAPGEFL1, RBKS, RBM7, RC3H2, REG1A, RHO, ROBO4, RPA4, RPL27, RPL39, RPL7, RPS15, RRAS2,
RRP1B, S100A3, SCARB1, SCNM1, SEZ6L, SFT2D2, SH3PXD2A, SLC11A1, SLC12A3, SLC13A3, SLC29A3, SLC31A1, SLC35F2, SLC45A2, SLC4A1AP, SLC4A3, SLC6A6, SLCO2B1, SLCO5A1, SMYD2, SNAI1, SNCG, SNORA21, SNX11, SPART,
SRPK1, SS18, STAM2, SYNGR4, SYT13, TAS2R10, TBP, TCFL5, TEKT2, TGM5, TIAM1, TMEM59L, TMSB15A, TNR, TOM1L2, TPBG, TPM4, TPSD1, TRAPPC11, TRIB2, TRIM2, TRIO, TRMU, TSC22D3, TSNAXIP1,
TSPAN12, TUBA4B, UBAP2L, UGP2, UMOD, USP1, USP22, VCX2, VILL, VPREB3, VPS50, VPS54, WDR25, WDR73, WDR77, YARS2, ZC3H7B, ZFP37, ZKSCAN4, ZNF219, ZNF324B, ZNF335, ZNF33B, ZNF451, ZNF816

Down-regulated or lower (300):
HNRNPH2, DLG3, FN3K, SLC10A1, SLC16A8, ASCL2, TAF2, ANKEF1, P4HA2, VPS35L, HDGFL3, GIT1, ALG12, KCNK7, POMC, ENTPD2, TTC1, DELEC1, H4C6, MFN2, OR2J3, CPNE7, KDM5C, MAFF, MPPED1,
ROM1, ANKRD2, TIGD6, LOC100287483, AGBL3, FAM90A1, MTMR10, DCAKD, RGS17, DNAJC13, FZD8, TIA1, PDPK1, TRPA1, IFNA8, SMG8, EFNA2, ZCCHC14, GP5, LINC00837, AMELY, NABP1, DTX4, TONSL, IL2,
ZNF234, TESPA1, CDC25B, KIF25-AS1, TLL1, HACL2, SLC25A31, MAPK6, LOC100127886, ZNF426, CCDC22, PTPRO, SBSPON, JPT2, CD40LG, PPP1R3A, ZNF197, MYOZ2, PPEF2, ZBTB33, MBD3, ZPR1P1, RPLP1, PHLDA1, SLC26A6,
CYLC1, MORC1, RAX, SULT2B1, FGF5, MTMR7, BTBD8, PUS1, GRSF1, PCYT2, ALDH8A1, A1CF, SMG7-AS1, DIAPH3, KLHDC4, XAB2, ANAPC1, ZFP2, MTSS2, SKIC2, FGL1, EHMT1, CELF3, MPHOSPH6, PATJ,
BRF1, TRMT44, GABRR1, TSSK1B, DPPA4, SIRT4, RPAP1, RAB9BP1, ZNF8, AKT1, LOC100505960, TNFSF11, RPP25, CANT1, PTPN21, LILRA1, DUOX1, RIPPLY3, THNSL1, MGAT4C, ZNF674, PSMB6, C13ORF41, SNTA1, SEMA4F,
CLCA3P, LDHAL6B, RPL34, RHCE, DNAH2, ZNF528, FTSJ1, ZNF471, NET1, RAD23A, FAM13C, POMT2, EIF2AK2, FBXW7, ZNF263, MYOM2, CDY1, PDIA2, EREG, TAF4, TMEM238L, PAXBP1, ATP13A1, TRAM2, TM2D3,
ATP6V0E1, ITGB1, TXLNG, MS4A5, MYH1, ANKLE2, SNRPF, CFAP43, FN3KRP, ANKRD36BP2, TMBIM6, PBOV1, PLEKHH3, TFIP11, ZNF385D, ATP1B4, CHRNB3, UTF1, GPR50, ID2B, LOC399491, ZNF281, RARS2, RANBP3, FBXO4,
TBC1D5, TEF, PPP1CB, ADM2, WBP11, SCN4A, CDH9, NAG18, CAB39, NAGLU, PLK3, CCDC144A, CUX2, LAMB4, KLRC4, FZD5, ATP11A, RXRB, ADAM19, SLC25A30, RAD51B, ANP32CP, LSG1, U2AF2, CFAP410,
TM4SF5, WRAP73, TRPM1, MBL2, YIF1B, KCNJ14, TEX12, SLC4A10, LOC100130354, SNRPB2, LILRA3, PPY2P, OCRL, OPRM1, CCN6, ZFHX3, IL17A, GABRG3, MYCT1, TFAM, SLC19A4P, CACNA1E, ZNF780B, IL13, CDH20,
MAST1, MCF2L2, TMEM50A, LCE2B, SOX30, SGCB, MPPED2, PAX8, CHRNA5, SREBF2, OCM2, CACNA1A, SBNO1, KPLCE, TMEM156, TTC27, ACSL6, CCDC121, LIN28A, AVIL, KCNV2, ZNF254, JAK3, MIA2, SLIT1,
ZNF207, BLTP1, KNL1, MOS, GRIK4, STK39, NPHP1, HEXA-AS1, CAPZB, PITPNB, FOXE3, RBMXL2, ZSCAN12, MVB12B, NRDE2, BBC3, CYLC2, NTRK1, SPAM1, APBB2, WAC, H6PD, AGAP2, UPK1A, DUSP3,
RNF220, GPS1, FAM182A, LOC57399, RPS6KA6, GRM7, KCND2, C8orf44, ZER1, ZNF574, ZNF41, CYP2F1, ZNF80, HDAC5, UBE2L3, NPY2R, H2BC17, SPON2, KAT8, ACOXL, SPO11, SDHB, MOB4, CFAP68, WDR33
